Gene set: TFDP2
Species: Homo sapiens
Database: Enrichr library LINCS L1000 CRISPR KO Consensus Sigs
Set type: genes differentially expressed after knockdown, knockout, mutation or overexpression of the named gene
Resource: https://maayanlab.cloud/sigcom-lincs/#/Download

Up-regulated or higher (245):
FGFR3, SPINK5, SERPINB6, MCM3, FOXF1, TIMP3, TNC, CLCA1, NUSAP1, CERK, ERBB3, ADCY3, PSIP1, IGSF3, NSD2, FASN, WASF2, RNASEH2A, TBC1D16, NES, ACSL5, TIMELESS, AKR7A3, PMP22, RBPMS,
HLA-DPB1, DNMT3A, SERPINB4, VCP, GSTT1, ADORA2B, AHCYL1, GAPDH, TGFBI, FGFR1, LTBP3, HDAC1, PSMC3, EGLN3, ASF1B, TSPAN13, KRT1, CEACAM5, ECPAS, CAV1, TPI1, ELN, ASAP1, POGLUT2, CA9,
FZD5, SMARCA1, WWC3, COL1A2, ENO2, SETBP1, DDX46, CHD4, DLGAP5, SERPINB9, MTA1, RAB20, ABCC3, HYOU1, SPINK1, LGR4, GTSE1, MTHFD1, IL13RA2, COL6A1, AKR1B10, PXDN, DPY19L1, ALDOA, HNRNPA3,
ALDOC, HPGD, ID1, LPP, NAP1L4, PGAM1, SIRT3, GNB1, CCNB1, LMO3, EIF4G1, PCSK5, HDAC3, NID1, GOLM1, RNF130, PURA, MALL, SUZ12, HMGB3, PTK2, AKR7A2, MYH11, L1TD1, PRDX2,
PNISR, FADS2, HMGB1, MMP3, UNC13B, NONO, MLEC, DNAJA3, AP2M1, MFAP4, PTBP1, CDC42BPB, PTCH1, MCM5, TBX3, CXCL14, CCND1, RXRA, TRAF5, VWF, NR1I2, TBCD, MFAP2, PRKDC, COL4A2,
KLF7, IMPA2, ACD, NETO2, RPS4Y1, ADIPOR2, GGA1, UBE2G2, KANK2, NQO2, CD81, CD93, SNRPA, PGGHG, SRSF4, ALDH1A3, USP11, DAG1, CIRBP, B4GAT1, MMP2, ALDH1A2, SNRNP200, KIF20A, EDNRB,
MARF1, ZNF589, CHEK2, GAA, TSKU, TBL1X, HELLS, COL18A1, UGT2B17, MXI1, SCD, GSTA1, GPI, GPA33, HEATR1, ACTN4, TFDP1, PLA2G2A, LY6D, TMEM204, TMEM109, SON, LPCAT1, PLVAP, PSMD11,
SLC39A6, MMP12, FOXM1, CEACAM6, ADD1, IGFBP2, ZDHHC6, PLTP, CPS1, NCOR2, GANAB, CKB, CDA, ARAP3, S100A2, SRSF1, KIF14, TCF4, ENO1, ACACA, DAPK1, DDOST, PPARG, TENT4A, CENPF,
RGS5, DHRS11, FTO, CIT, CAPZB, JAM3, HNRNPM, SNX7, PHC1, PACSIN2, FAM120A, RHOBTB3, HILPDA, DCHS1, CD99, LAMA4, FSTL1, RALGDS, STAT3, FABP1, HNRNPA2B1, CACNA2D2, GLG1, MTUS1, MYO5C,
CBX1, LUC7L3, CD209, CRLF1, ICMT, FCGBP, NDNF, EPHB2, RHOB, JADE2, MGP, MSX1, FXYD6, EPHX3, ENPP2, SLC6A8, CD40, SLIT2, MCCC2, COL6A2

Down-regulated or lower (238):
ADAM9, ADAMTS1, AHR, ALCAM, ALOX5, ANXA1, ANXA4, AOC1, AP1G1, APOD, AQP3, AREG, ARHGEF3, ARMCX1, ASNS, ATF3, ATP2B1, AZGP1, BAMBI, BASP1, BBOX1, BCL2A1, BEX4, BHLHE41, BIK,
BTG2, C3, CAPG, CAPN1, CASP8, CCL20, CCL5, CCNA1, CD38, CD9, CEBPD, CEBPG, CEMIP, CFB, CHI3L1, CLDN7, CLDN8, CLGN, COBL, CRISP3, CRYAB, CSTA, CTBS, CTSD, CTSH,
CUL2, CXCL10, CXCL11, CXCL2, CYB5R1, CYBA, CYBB, CYP1B1, DCN, DCX, DDIT3, DEF8, DEFB1, DEPTOR, DHRS7B, DIPK1A, DKK1, DNAJB1, DNAJB4, DNAJC6, DSP, EIF5A, EPCAM, EVI2A, FAM171A1,
FCN1, FLRT3, FNTA, FOLR1, FTH1, FXYD3, GABRP, GAD1, GADD45A, GALC, GALNT3, GHR, GLOD4, GOLT1B, GPNMB, GPR137B, GRB7, HBD, HDAC9, HLA-DQA1, HMOX1, HSPA1A, HTRA1, IER5, IFI27,
IFI6, IFIT1, IFRD1, INAVA, IPO13, IRF6, ITGAM, JAG1, KCNJ16, KCTD12, KLK10, KLK11, KRT14, KRT15, KRT19, KRT23, KRT5, KRT7, LARP6, LCN2, LGALS3, LIMK2, LTF, LYZ, MAL,
MAP1LC3B, MCTP1, MFAP3L, MFAP5, MGAT2, MICB, MMP7, MSLN, MSMB, MT1X, MUC16, MYB, MYOF, NAMPT, NAV3, NEFM, NEU1, NME5, NOX4, NT5E, NUPR1, OLR1, OPN3, OPTN, ORC5,
OXTR, PCP4, PEG10, PEG3, PERP, PIK3CA, PLAAT4, PLCB1, PLEKHF2, PLK2, PLLP, PPIF, PPM1H, PPP1R15A, PRKAR2B, PRKCI, PROM1, PSTPIP2, PTK2B, PTP4A1, PTPRK, PTX3, RALA, RASGRP1, RELN,
RGS10, RGS2, RGS4, RIPK2, RND3, RRAGD, RTN1, RTP4, S100A14, S100A8, S100A9, SAT1, SCGB1D2, SCGB2A1, SCGB2A2, SCN3A, SCPEP1, SERPINA1, SERPINB2, SGCE, SGK1, SGMS1, SLC31A2, SLC38A1, SLC44A4,
SLPI, SNCA, SOX9, SP100, SRPK2, STAT1, STMN4, SUPV3L1, SYNGR3, SYT1, TACSTD2, TAGLN3, TARP, THBS1, THBS2, TIMM22, TIMM9, TIPARP, TM4SF1, TM9SF3, TMPRSS3, TNFRSF11B, TNNT1, TPD52L1, TPPP3,
TRAPPC6A, TRIM29, TSPYL5, TUFT1, UBE2L6, UCP2, VCAN, VEGFC, VNN1, VTCN1, WWC1, ZFP36L2, ZNF415
